Gene list: Dimenhydrinate-165 mg/kg in CMC-Rat-Liver-1d
Species: Rattus norvegicus
Database: Enrichr library DrugMatrix
Set type: genes differentially expressed in rat or human cells and tissues after a compound
Resource: https://ntp.niehs.nih.gov/drugmatrix/

Up-regulated or higher (326):
Atp5mc1, Rps17, Pigr, Mrpl45, Psmc2, F10, Slc22a18, Serpina10, Arpin, Mogs, Ca5a, Gcgr, Samm50, Ddx24, Tpm2, Map2k5, Nfib, Tst, Thtpa, Use1, Amfr, Hp, Pts, Haao, Psmb7,
Fcgrt, Mpp1, Jade1, Pmm2, Qprt, Lipc, Thap3, Dnlz, Adprs, Fam32a, Rpsa, Cdip1, C1qc, Gstt1, Ndufa5, Cope, Adsl, Rps11, Rpl29, Rps10, Copz1, Cideb, Cpn1, Fibp, Rps15,
Mtdh, Tmem97, Slc29a1, Kptn, Pgls, Ttc19, Mrpl4, Mrps11, Itpa, Apoa5, Creg1, Cox19, Alad, Tcea3, Urah, Isca2, Ninj1, Apcs, Ndufb7, Erp29, C1qa, Eef1g, Prph, Wsb2, Upb1,
Ctsf, Cops6, Rbis, Chchd3, Hccs, Akap17a, Abat, Psme1, Os9, Mrpl27, Fth1, Clta, Acss2, Psmb4, Mrpl16, Popdc2, Pcyt2, Agt, Atp5f1a, Nme2, Mrps23, Pet100, Slc39a4, Prxl2b, Ndufb8,
Ubxn6, Prelid1, Abcb6, Sdf2l1, Acp2, Arhgef19, Mlycd, Fam162a, Etfb, Psmd4, Proc, Glrx3, Pgk1, Trappc1, Nop53, Cops4, Raly, Pecr, Lonp1, Akap8l, Hspbp1, Fahd2a, C7h8orf82, Wbp1l, Cops2,
Kars1, Tmem53, Ephx2, Trappc5, Apoa2, Emc10, Acads, Apoa1, Mvd, Mrpl30, Nr1h3, Rpl39, Uqcrh, Rps8, Adora3, Exosc4, Prodh2, Xylb, Sdf4, Comtd1, Pc, Psmc5, Rps19, Pmvk, Itih3,
Stx5, Gnmt, Ppdpf, Fuca1, Mpst, Atp5f1d, Macrod1, Cyp2c6, HSD3B, Uqcc2, Ldhal1, Pccb, Nptxr, Lamtor4, Tgm2, Dkc1, Sars1, Acly, Adipor2, Hsd17b10, Mecr, Pgp, Psmc4, Acaa2, Cuta,
Osgin1, RGD1565157, Dnajc3, Mpnd, Selenoh, Lamp1, Tmem150a, Dcxr, Gpat4, Mrps35, Cyp7a1, Gstt3, Naxd, RGD1561181, Tspan31, Edf1, Ip6k1, Ftcd, Plbd2, Khk, Ier2, Asgr1, Atp5mf, Acaa1b, Grhpr,
S100a13, Tubb4b, Pxmp2, Fabp1, Eif4a1, Fetub, Nlgn2, Nme3, Eif3h, Gadd45gip1, Gabarap, Ndufa3, Tnf, Hsd17b6, Mterf4, Irak1, Arl2, Gchfr, Dynll2, Esd, Pdrg1, S100a16, Dyrk2, Cisd3, Cavin3,
Tarbp2, Nubp1, RGD1309362, Trappc6a, Mrps33, Slpi, Mmp2, Wfdc2, Chkb, Isyna1, RGD1564906, Snrnp25, Glod5, Tacr1, Ndufv2, Tmem176a, Secisbp2l, Slc22a1, Ca3, Abhd2, Park7, Pemt, Sdc2, Yars1, C5h1orf50,
Ldha, Ndufs2, Ppp1ca, Akr7a3, Fbxw5, Alkbh3, Sat2, Taldo1, Spp2, Mrpl43, Pitpnb, Atp5po, Hexa, Lhpp, Timm13, Dohh, Ndufs6, Csad, Urod, Ccs, Slc25a25, Tpt1, Ifi35, Cbs, Ppcs,
Nomo1, Rack1, Exosc5, Acy1, Fads2, Dgcr6, Asb8, Ndufb10, Isoc2b, Babam1, Rps6, Gsta2, Mrpl28, Sod1, Mxd4, Cyp4f6, Mbl1, Slc22a7, Lrrc42, Abtb1, Apoc1, Son, Mif, Ntmt1, Timm8a1,
Mbd3, Carhsp1, Apol9a, Psenen, Atp5f1c, Dnpep, Rps3a, Pgcka1, Tmed9, Mrps25, Rex1bd, Mvk, D2hgdh, Akr1a1, Rfc1, Retsat, Ndufs7, Gsr, Pmpca, Rpl32, Stard10, Psmc1, Mgmt, Eef2, Sgta,
Apoe

Down-regulated or lower (274):
Vkorc1, Copa, RGD1565889, Herpud1, Gc, Dstn, Srd5a1, Cdh1, Uox, Plac8, Psmb3, Hadh, Prkd3, Vps29, Cul3, Mat2b, Tat, Tmpo, Tspan12, Calm2, Stat3, Cisd1, Nudt4, Serp1, Rarres2,
Mtch2, HIST1H4B, Nrbp2, Sult1e1, Hspe1, Kat2b, Katnbl1, Rpl10a, Asic3, Tmem126a, Itm2c, Cyp3a23-3a1, Abhd8, Osbpl9, Agxt2, Lamp2, Asgr2, Bri3, Ephx1, Cycs, Eci3, Copb2, Rmnd5a, Pgrmc1, Sypl1,
Pgap6, Slc38a3, Clpx, Ppa1, Uso1, Echs1, Msmo1, Acadm, Sparcl1, Mcee, Rheb, Ammecr1l, Rbp1, Nnt, Sparc, Chst10, Cstb, Lcat, Cd302, Emc2, Slc37a4, Azgp1, Enpp2, Hmga2, Sec11a,
Nipsnap3a, Cyp2c11, Tln2, Pnp, Cyp51, Ttn, Fmo5, Aadat, Sds, Tmed2, Bckdhb, Sar1b, Cyb5a, Uqcrc2, Tsku, Kdelr2, Cyp2e1, Smim14, Slc27a2, Zfand6, Tmem50a, Aldh6a1, Lamtor1, Sert1, Auh,
Txndc12, Clk4, Cbr4, Aadac, Tmbim6, Fmc1, C9, Klkb1, A2m, Otc, Rps20, Mat1a, Mrpl53, C4bpa, Ugp2, Alcam, Hspb8, Zfp36l1, Atp5mc2, Nrep, Cnot8, Cpb2, Cept1, Perp, Abca8a,
Comt, Slc40a1, Cmpk1, Dnaja2, Enpep, Phb2, Nedd4, Ugt2b15, Cdc50a, Baat, Serpina3n, Marchf6, Ndufb11, Cxcl12, Jtb, Ang, Rnls, Manf, Gstm1, Gsta3, CES5, Pon1, LOC679725, Selenop, Hprt1, Tm9sf2,
Rpl6, Fabp7, Hadhb, Txnip, Cdc42, Nsdhl, Serpina3c, Cp, Pck1, Hspa5, Abi1, Eif5, Txn1, Cox7b, Dram2, Gnpnat1, Pfkfb1, Slc19a2, Nudt7, Cops9, Depp1, Gnb1, Cyp3a18, Psma5, Mgst1,
Nit2, Ibsp, Rida, Fbxo9, Glyatl2, Tbca, Selenof, Klf9, Serping1, Ube2b, Smad5, Prdx1, Rpl10, Cmbl, Hspa8, Reln, Acsl4, Degs1, Prdx4, Tbce, Insig2, G6pc1, Tfrc, Fgb, Ccl6,
Nipsnap1, Araf, Gbe1, Pah, Dpys, Slco2b1, Ccdc80, Hnrnpk, Eif2s1, Akr1c14, Orm1, Mrps5, Atp5pb, Aldh3a2, RT1-Da, Serpina3m, Shmt2, C4bpb, Sptbn1, Tmem256, Dpyd, Rab11a, Napa, Cdo1, Lrp1,
Cpt1a, Tmed7, Furin, G0s2, Acox2, Scp2, Hrg, Fbp1, Maob, Ahcy, Dnase1l3, Abcb11, Amacr, Bkgd, Adh1c, Cfi, SULT1C1, Alb, Stac3, Ugdh, Mpc1, Pgm2, Serpind1, Cth, Tram1,
Sc5d, Emc3, Gamt, Cyp2c22, Slc10a1, Spcs3, C3, Hacl1, F5, Plg, Babam2, Sod2, LOC120101643, Fndc3a, C1qbp, Eif2s2, C18h18orf32, Rnf128, Hao2, P4hb, Cyp2a2, Sub1, Ak3
